Set: GSE195568 3 V 10 PALBOCICLIB HUMAN
Species: Homo sapiens
Database: Enrichr library RummaGEO DrugPerturbations 2025
Study: GSE195568
Set type: genes differentially expressed after treatment with a drug or compound
Resource: https://rummageo.com/

Up-regulated or higher (1232):
RAB11FIP5, FBXO44, ACTBL2, ADRA2C, PCBP4, PLAT, P4HA2, CD59, RBKS, ABTB2, ACTR2, TNPO1, LRRC59, TMEM63C, NEDD4L, UBAP1, KBTBD8, KLHL18, SERPINB6, PNPO, PLPPR3, SNX3, ECHS1, AIM2, BTRC,
SLC33A1, OAZ2, TAF13, FRK, CADM4, CD99L2, SHROOM2, HM13, GFOD1, IPPK, LACC1, SLC35B3, TSPAN4, SCG3, MAPK7, SCN3A, SRGN, MPZL3, DRGX, CALCOCO1, DAB2IP, CPA4, SYNPO, UBL5, F2RL2,
SHISA5, STX11, KRT18, MAN2B2, RCBTB2, PSKH1, P3H4, PLOD2, SEC31A, MYBL1, COPZ2, NPAS1, CLEC11A, ARMCX3, ILDR2, RETREG2, NT5C2, CYTL1, GPRC5A, CD81, GPX1, MEGF11, MEIS3, FKBP9, OLFM1,
NCSTN, NOMO1, DDA1, CCDC80, MPZL1, NUMBL, HCN2, AP2M1, GJA1, ARF4, DSG2, AHCYL2, RAB6B, NAP1L2, IFIT2, RRBP1, DDX24, ARHGAP29, SLC35F6, PSTPIP2, SERTM2, IL1R1, SUPT6H, ANTXR2, AK4,
LGALSL, PDRG1, CAVIN1, SLC16A6, TMOD2, NIPAL4, CCND2, PIGS, COXFA4L3, OLR1, LRPAP1, TIE1, HIGD1A, ANK2, SLC20A1, IMPDH1, KIAA1217, ENTREP2, PDXK, SLC33A2, GOLGA3, NFE2L1, CDC42EP3, STUB1, RIN3,
THBS1, SYT16, CALM3, ZFYVE9, HEBP1, PALM2AKAP2, EFNB1, CEP170B, COG1, COPA, CCNE1, HDLBP, NACC2, ARRDC4, ABCF3, TGOLN2, PNPLA8, FOXP4, LMBRD2, TIGAR, DUSP7, COL3A1, ANKRD13A, ATP6V0C, UBE3C,
DOK3, GRINA, CENPT, PEX3, KIRREL2, LRRC41, SPACDR, CTDSPL, PAPSS2, RNF34, CPVL, XAGE2, TUFT1, TNFAIP6, GCC1, CD44, WWC1, INPP1, AKAP12, SENP5, LMAN1L, MAP3K7CL, CTRB2, ATG101, PTGES,
SLC4A4, CYB5D1, PALS1, LIFR, SP100, LAMP1, TPRG1L, TMEM63B, F3, FAM222B, ANXA5, SLC25A20, IFI27L2, ADAMTS12, FAM89B, MAOA, MAP3K9, ZCCHC17, FAM43A, AK1, PRKCA, MAP1LC3B, ATP6V1G1, CPEB2, CAMK2D,
ARHGAP9, STK10, FBLIM1, BAG3, MOGAT3, NIPAL3, LOC102724023, CASKIN1, CBX6, ADAMTS15, AKIP1, AHR, CASP3, ECE1, MPRIP, SHISAL1, PTPN14, ANKRD52, RNASEK, SPRY4, NKIRAS2, TMEM163, APLP1, ZC3HAV1L, PRKCH,
TSTD1, INPPL1, AGPAT1, SLC35C1, PEBP1, TH, TMEM217, TGM2, LY6E, NISCH, NPPC, EVA1A, BLCAP, CASS4, TEX13A, GOLIM4, DENND2C, LTBP3, SLCO1A2, GPR155, DRAM1, NSF, ZG16B, TPBG, PRR13,
GORASP2, PMP22, ADCK2, RAB27B, TECPR2, COLGALT2, HSPG2, MTX1, TBC1D2B, EMC1, PCSK1N, CLIC4, FKBP10, PLXNA2, ZFAND2A, SLC45A1, SCGB1D1, OPTN, PGRMC2, IL6ST, ANK1, HYAL3, SBDS, NIBAN2, SERPINE1,
CCL26, DENND10, ZDHHC5, SAMD9L, SLC2A3, TIMM10B, TACC1, CPE, MAPK8IP2, PEX6, DEGS1, SAMD9, ATRNL1, EMP1, SUCO, PDGFRL, ATP10D, PID1, YPEL5, IGDCC4, VPS37A, EIF4G2, FAM32A, TLE5, TRAPPC1,
MYL9, COPG1, XPO6, GNS, XG, TMED7-TICAM2, ADRA2A, TNFRSF10A, MLEC, FAM174B, ANXA2, PLXNA3, SGTB, WSB1, C22orf23, ARHGEF3, COQ10B, HEATR5A, SAR1B, IGSF3, S1PR3, SHC1, CYBRD1, SPRY3, EFR3A,
IDH1, C11orf24, PIK3R2, GLT8D2, PAFAH1B1, NF2, SH2D4A, SERPINH1, ADAMTSL5, DNAJA1, TRMT2A, MAL2, ZDHHC3, ZDHHC9, FMNL3, PRR35, GAB3, PKDCC, PLPPR2, FHDC1, STK38, MICOS10-NBL1, NCK1, ABR, AP1S3,
TAX1BP3, EPB41L5, GFPT1, SHC4, SEC61B, PYGB, CHST15, HSF2BP, TMEM98, TEX36, STS, ARMC6, DDX47, CLDN1, CLN8, PML, LOX, WWTR1, CDH15, PLXNA1, IGFBP3, ZCCHC24, ITIH3, ANKFY1, HPS5,
REEP5, TIMP1, PERP, DNAJB9, ZMYND19, ATP1A3, DCBLD1, NDST1, RAP1GAP, TNIK, MFSD2A, ARHGAP23, F2R, SRPX, CFAP184, TEX2, SERINC1, DLX5, MRPL17, NDRG1, TNFRSF10D, PPM1F, CKAP4, ITPR2, MPV17L2,
KIFBP, ZNF597, PXMP2, PLEC, ADAM21, CASP8, TMEM87B, GIPC2, MAST4, MYL6, SLC9A2, HIF1A, UBR1, RNF41, TRNP1, ATP6V0A4, RNF11, ITGBL1, DPP4, ZDHHC8, PLTP, SEC24A, TMEM59L, ANKRD42, PNMA8A,
ARL4D, SLC28A3, SLC25A25, CMTM6, PTTG1IP, BID, DPM3, SERINC2, SELENOT, LTBP1, SELPLG, UXS1, YWHAG, DUSP4, C3, CNN2, C1D, AP3D1, DDX49, DNAI4, OIT3, SOX18, TIMM22, ADAM29, BACE2,
ACBD3, RBM4, RNF25, BICD2, AP1B1, UGP2, BMP4, SVIL, AFF1, SLC30A7, GALC, LAMA4, NR1H4, KCNIP3, LAMB1, LOC112694756, ANKRD44, DAPK3, MCC, SAMD14, SCD5, DNAJB4, SMURF2, DAB2, TMEM184C,
UFM1, IFI6, PRPS1L1, OTOS, TEX261, CUEDC1, RHCG, RAB8B, SPTAN1, XKR3, MAP1B, ENG, ALKBH5, GCH1, TSC22D4, SUPT5H, LETM1, HIC1, BMPER, RNF4, ENPP5, FRS2, EIF4EBP2, DRC11, FBXO39,
RFTN1, PLBD2, SLC26A7, PTPRQ, MYCN, MARCHF3, KCNN2, RPS26, COL5A3, LY96, GIT2, TSPAN9, JUP, SUSD6, IGFBP4, SORBS2, VSIR, SCN9A, FNDC7, DCDC2, FSTL3, NMNAT2, P4HA1, HEG1, TMTC1,
RTL8C, NEK7, EHD2, IPO13, HAPLN3, CLIC5, ZNF718, FBXO42, SIRAL1, EPB41L1, KRT8, GUK1, NABP1, CCDC184, TNFRSF8, LSG1, KCTD21, GATA6, CLASP1, B3GAT3, TMEM127, NTNG2, NGF, TMEM175, TRAM1,
BANK1, TRAK2, CHST2, HSD17B12, RUNDC1, ABLIM1, SEZ6L2, SFTPA2, RBPMS, CAV1, DYNC1LI2, SLC1A1, BLTP2, PPP2R5B, MTCH2, TXLNA, AGFG2, DNAJB1, UHMK1, PTPN1, DLGAP3, KCNC4, NOTCH3, MLLT11, COX14,
ARL6IP5, NR3C2, RAB2A, LGALS3BP, TUB, CD1D, LZTS1, STOML1, CYBA, STAT3, PAQR7, MAGT1, YKT6, LRRC32, STC1, DCTN1, CCND1, PIP5K1C, L1CAM, NYAP2, RNF167, FAM50A, LPCAT1, CAMK2N2, CNTFR,
GNPTG, CACNA2D3, BBS5, RARRES1, EXT1, SERPINE2, GSDME, ANAPC13, CNPY2, ATP6V1F, SRPRB, COL6A1, TTYH2, MAP7D1, PPIB, RER1, DDX60L, GDI1, GFM1, MED15, SGMS2, MEST, SURF4, TG, CCNA1,
NKIRAS1, CNEP1R1, CREB3L1, CCM2, FAHD1, STEAP3, ZFYVE21, CAVIN2, VSTM2L, HSD17B10, SLC44A2, SEC61A1, RAPGEF2, BCAP31, PRNP, TSLIG3A, AP2A2, CAMK2B, MSRB3, PDCD11, CDC37, SLC39A7, SNORC, CERCAM, FN1,
SDC2, CSRNP2, TMED5, APOL1, CDH10, WDR26, LECT2, ARRB1, VAMP3, NCAM2, TRIM35, ACLY, DAW1, SUSD1, CNN3, EFEMP1, GCNT4, RSPO3, NACC1, VCAM1, COPS9, PDPK1, SPTLC2, TMEM178B, CFLAR,
SIGMAR1, ATL1, CAMK1G, MELTF, RTL5, BCO2, CILP2, CCDC137, TADA2B, G6PC3, SPI1, CYB5R1, COL21A1, PREPL, CPAMD8, ZNF503, MATN2, FLII, ZMPSTE24, PGM1, ACOX1, SELENOP, TMEM248, SDSL, ZNF319,
DESI2, PDE1A, UACA, GNGT2, CEMIP2, TSPAN17, DPH3, MYCBP2, SEPTIN2, MINK1, DAPK1, SERPING1, TMEM167A, GNG12, OXTR, GNPTAB, GPR107, PON2, MORC4, GALNT2, APMAP, DCTN5, INF2, ATP2C1, APLP2,
JUN, LOXL1, MOB3A, FLAD1, PAMR1, HLA-B, ERCC6, LNPK, MFGE8, TLE3, TOM1L2, DERL2, PRSS23, RAPH1, FAM234A, ITGB1BP1, SLC30A4, RAB5C, PLCXD2, SAMD12, ATP6V1D, KPNA6, GFPT2, SLC35E1, SLC25A39,
LYPLA2, HLA-C, TCF7L1, RORA, KCNJ12, NAPSA, JAG2, TCTA, DUSP10, DBN1, PACS1, PLAGL1, MBOAT7, SCEL, RPL17-C18orf32, NDFIP2, TBC1D20, RHOC, REEP3, ARHGAP40, SYT17, SYNGR1, LHFPL6, PCDHGB5, ANOS1,
DHX34, SEC23IP, ZNF592, CCDC190, PGK1, EEF1AKMT4, RCAN2, APP, GOSR2, ACSL5, RGS11, AMPD3, EXOC7, B4GALT1, GPR88, RGS5, GPR137, PITPNA, SEC22B, CHIC1, RNF14, PVR, LRP10, DDX19A, IQCE,
EIF4G3, AKT1S1, ARHGAP1, GRK5, DMTN, TOR1B, OAZ3, TMEM184B, HSPB8, ANKRD1, RALGDS, ZNFX1, SLC6A13, SHB, KCTD10, ADGRB1, ADAM15, SH2D1B, IFNAR1, ATF5, NRBP2, KLF16, SH3GLB1, CTTN, CYP2U1,
ADCY9, STIMATE, ATP6V1E1, SEC24D, TLCD3A, TIMP3, TRAPPC4, COL5A1, COPS8, S100A11, PDE12, RGS2, ZFYVE28, LDOC1, PHLDA1, SERINC3, CANX, SIL1, ATP6AP2, GUCD1, ABCF2, DACT3, RYR2, GPR137B, AMOTL1,
PI3, FNDC10, ARL4C, UBE2L6, ALDH4A1, GNAI2, SLC39A8, SGIP1, COL8A1, TRIB2, CMKLR2, MRC1, ELOVL1, TMEM115, INPP5K, STYX, NOP9, DNAJC10, NRCAM, SLC12A8, SEMA3C, MYH9, FLNB, ZNF850, VKORC1,
LYRM9, CCNYL1, LMO7, CAV2, NIPA1, GALR2, B4GALT4, CALU, IRGQ, ZNHIT1, SAR1A, HOXB13, AK3, PCYOX1, RAB10, FMN2, RDH10, FLT1, CES4A, HHAT, PRR5, TAGLN, RBP4, DGCR2, TNFRSF21,
DCUN1D3, CD34, WNK1, PKP2, CALM2, EPAS1, SAMD5, DAG1, ACAA1, NXF3, FICD, NCF4, SLC35A2, TPM2, THY1, GABARAPL1, MYO1D, DIRAS1, HOXC8, ZNF583, CCL2, PLD3, EFEMP2, CPTP, FBLN5,
MGAM, CARD16, VPS53, CCDC47, CD300C, RNF24, SDC4, MAGED1, FOXL2NB, PEAK1, RIN2, PLEKHB2, EPDR1, DISP1, RECK, SLC30A1, DCN, HCCS, BRSK2, PLS3, CDK2AP1, RAB5B, MICAL2, TOR1A, KDELR2,
EIF5A2, APPBP2, COPB2, ALG2, SHC3, JPT1, GSKIP, SCARB1, GFUS, SYT7, ERGIC1, GALNT5, MRS2, RAB3D, CHRDL1, ITGB6, NECTIN2, SLC35E4, TM2D2, FAF2, DNAI3, STC2, VDR, PARVA, LAMC1,
SRMS, STXBP6, APOL2, NXPH4, KLF5, EVI5L, MFSD1, EPHX2, YIPF3, HOOK2, RCAN1, PEDS1, PDZD4, CCPG1, IFNGR1, ICMT, YTHDF3, WIPI2, CHPF, MOSPD2, HYOU1, POLR2L, ADRA2B, EDEM3, CALD1,
TBC1D24, GDPD5, BCL10, SDF4, RAB30, AEBP1, SH3BGRL3, ATF6, ATP6V0E1, TMEM9B, PEA15, TPST2, AKIRIN1, CDIPT, PSME3, NAPEPLD, SLC31A1, SLIT3, KPNA4, PTPRN, IDO1, CDK9, ABCB1, TMED2, ASAH1,
TMEM178A, NCOR2, KDELR3, GNA12, SLAMF7, GKN1, MAPRE3, PRRG1, DEXI, ADM, LATS2, NXN, ARF3, ITGB1, SCG2, MARVELD1, HIVEP3, AFF4, SARAF, SSR1, RGS4, HACD2, RAP1B, GLS2, CPEB4,
PLA2R1, RAB5IF, C1orf53, EIF4G1, TSPAN8, TMEM200A, SLC10A3, TMOD3, SERPINI1, DUSP14, TMED10, NEK11, CDK14, DNAJC5, RABAC1, TTC3, CLTB, STK17A, TLN2, HSD17B1, ARHGDIG, SLC52A3, FKBP14, PDLIM5, ASPNAT,
FAM222A, MINPP1, PPARD, UBFD1, LRRC3, TOR1AIP2, PI4KB, CHST3, GPR65, FSTL1, TP53I11, TRAFD1, ICAM1, MAPRE2, PNMA3, TSPAN3, SLC48A1, RETSAT, ZNF275, JAK1, CHPF2, CYLD, ATP6V1C1, PTGFRN, VXN,
OSMR, VEGFC, CLBA1, SLC9A7, TUSC2, H2AJ, TMEM156, SDF2, GSDMC, FBXO2, RAI2, SLC16A4, TNFAIP1, PNMA2, CTXN1, TMEM151A, SLC27A4, LAPTM4A, OXCT1, COL4A4, PMPCA, COPS7A, PALM, AK5, ARHGAP20,
COL6A2, CXCL5, STON2, RFLNA, MANBA, NOL6, RAB7A, EOLA2, CREB3L4, TIMM17A, CARD11, UBE2F, TMEM208, ZBED2, FRMD8, CXADR, MRAS, USP38, MAGED2, BCR, IL7R, ZBTB4, AACS, PEX26, SKI,
SIRPA, DLG1, TMTC2, HYAL2, COPB1, ABCA8, WNT9A, TGFBR2, PRKAR1B, MAST3, ZNF365, RPUSD1, GBA1, ANGPT1, GNA11, RPS6KA6, EEF1AKMT4-ECE2, SP140L, SHANK2, PRELP, AOC2, SPATC1L, RAB21, FRY, MGRN1,
LIPH, EDN1, ATL3, FAM3C, GYS1, CFH, PNKD, CDC42BPB, S100A10, SUSD5, HSPA4, NECAP2, HLA-A, CABLES1, GALNT1, ZNF512B, PINK1, PXDN, CUTA, NPDC1, CSF2RB, KIAA0513, ENC1, USB1, NOCT,
SH3TC2, ASB6, NOMO2, AGA, PITRM1, CYB5R3, UBE2G2, GALNT3, PCDHA11, ACD, SLC9A1, SPTBN1, RAB18, SYNGR2, ABI3BP, ATP8B2, MCFD2, CRIP2, NCDN, ERRFI1, STAT1, ARPC5L, TEAD1, NLRP10, CARS2,
SACK1H, SGCB, C1orf122, POFUT1, RUBCN, TRIM2, PDZD2

Down-regulated or lower (302):
XIRP2, MPG, FBL, SZT2, SGO1, UNK, H2BC21, H1-4, CLASRP, H2AC4, PTCH1, C17orf113, PSG3, KIF18A, TTC21B, LBR, HSD17B4, KCTD3, VAT1L, ATF7IP, CEP135, PTPN18, PRPF40B, RAB44, DMBT1,
SENP1, LCORL, HDAC5, H1-10, KHDRBS1, LMNB2, CROCC, ATF6B, LIX1, VGF, ZC3H6, SWT1, DGKD, JRK, H2AC20, FADS6, AGO4, MRPL23, SYT12, DCAF11, ST8SIA4, FREM2, LRIG3, SF3B1, MTMR11,
CCDC61, MYO9A, PRIM1, NIBAN1, B3GALT1, MEIS1, GABBR1, ADAMTS6, RAB28, H1-2, DKK1, HNRNPD, MADD, PAXIP1, N4BP2L1, MUSK, ACVR2B, PCLAF, BARD1, H2AC21, NSD2, RFX7, PRKCA, MAP2K6, COL9A1,
NPTX1, COQ3, AGER, MSH5, P2RY1, NRTN, HNRNPDL, KCNE2, ZFHX2, SBF2, TSEN15, PSG11, HMGB2, ARHGAP32, H2AC11, ZBTB10, SUMO4, KIF5C, PCIF1, TCERG1, VPS51, RHOXF2, ZSCAN26, ITGB3BP, TRHR,
H1-5, DTNB, MAN2C1, GLI3, TRANK1, OLFML2B, SPICE1, CDKN1C, CCDC136, H3C7, EZH2, SENP7, H4C15, RFX3, TLCD4, PRR33, CCDC57, PRDM16, DHPS, GNPAT, ALMS1, GPRIN3, PHKA2, DCLK2, CHRM4,
TMEM101, H2BC4, DALRD3, FA2H, PNKP, KMT2E, TTBK2, H2BC17, PSG2, PPP1R13L, TTC32, CFAP91, CD302, PSG9, PSG8, HMGB1, KIF4B, POU2F1, TTC39B, PTPRA, MYH2, MBOAT1, FCGBP, HSD17B11, GOLGA6L10,
METTL17, LMNB1, ZDHHC2, PDS5B, RGN, HNRNPH3, TXNDC2, IGSF9B, TMCO6, C2CD5, KLF9, CCDC85B, C2orf68, TSHZ1, TOP2B, MRPL48, ZNF687, PHC1, HDAC8, AFDN, HAUS4, TUT4, RALGAPA2, BRWD3, ISYNA1,
H3C13, POU5F1B, ZDHHC17, LONRF1, HELB, NR0B1, CADPS2, FMNL1, VAV3, WWP2, MND1, SLC37A4, PPP1R26, THOC6, PATJ, KAT8, OR5A1, BBC3, CATSPER1, DDX39B, KRABD2, LMOD1, TRDMT1, RGL2, RUNX2,
C10orf62, DPYSL3, PRTG, PHF2, SMIM38, H2BC18, WDR17, TRIO, NCAPD2, PSG6, ZNF300, HCFC1R1, H2BC15, TAFAZZIN, PSG7, FERMT3, LRRC75A, MLLT10, STARD9, DLX2, PIM3, MYH8, LHX1, C1QL1, TTC21A,
HTR1B, SLC6A6, H2AC14, ETAA1, SECISBP2, NUP210, METTL27, SCART1, FHIP1A, CXXC4, MUC5B, H2BC5, RTN4RL2, H2AC7, FZD2, VEZF1, H2BC11, SHPRH, EPB41, CNTRL, HDAC6, EFHC1, PSG5, CLDN11, ITGA10,
CLCN6, ZBED8, ABTB1, ANKRD18B, INSR, CSKMT, TMTC4, MBNL3, ALG10B, ZNF395, GALE, TOX, TRA2B, OSGEPL1, PTBP2, FUBP1, RICTOR, CENPC, POGZ, POU6F1, CALCRL, ARID2, METTL25B, PHF21B, CDKN3,
USP28, LRRCC1, MIS18BP1, SCD, SLC30A8, HNRNPH1, ZBTB12, H2AC19, TKT, SPATA13, RBMX, CEP192, NR4A2, AFF3, KCNK12, SFPQ, CDKN1B, BCL2, RADX, PSG4, ZFHX4, VMP1, DVL2, CFAP251, MUC15,
DLX1, QTGAL
